Organism: Homo sapiens
Source: CM4AI KOLF21J CRISPRi Gene Perturbation Atlas, Harmonizome

Up-regulated genes (231):
TRAF3IP3, PLEKHG7, SLC7A4, SLC12A2, ABHD18, C9, APOA5, CCDC181, MROH2A, MAMDC2, TBC1D26, ACER1, ASPDH, C1QTNF9, MAS1, TGM1, POMGNT1, ITGAL, MKRN3, MRC1, DDX4, GALNT15, CLEC5A, ABCC2, CYP2D6,
CRH, GLS2, KCNIP4, JOSD1, ZNF648, KCNK2, ZZEF1, LY6S, SERPINB5, RDH8, SDR16C5, ADH1A, TLR6, CTNND2, TMEM126B, GAD1, PGA5, PMPCB, RFX2, TP53AIP1, PCDHGB3, MYL12A, TIGIT, RAB36, PDE6A,
THPO, AADACL4, BSX, NKX2-2, ANKRD55, FGF23, NGDN, ADGRF5, ZBTB1, OLAH, DBH, IQCB1, TMC2, FAS, GNAT3, MAGIX, IGHMBP2, NCMAP, LAMB4, STAB1, RNASE1, ZNF84, COTL1, CRELD1, KCNF1,
FAAP100, STOML2, AMPD1, MINDY4B, WNT9B, PCDHA7, OR11G2, CGB7, PRAP1, IDH1, CTRB1, GJB1, F2RL1, HOXA10, SDSL, PDCD1LG2, TRIM7, DLX4, C2orf72, KLK12, SLX1A, SPEGNB, FOXE1, HORMAD1, ZNF132,
WNT9A, GSTM5, TYW5, DNMT3L, TMEM269, KCNJ5, ZNF775, HBZ, ITGBL1, GALR3, ZFP3, INHBE, CATSPERD, CDH5, CPB2, PPFIA1, ANP32E, SLC6A3, C2CD4D, ADGRE3, SPEF1, BHLHA9, CCL5, ATOH1, PRTN3,
CIBAR2, TNFAIP8L2-SCNM1, CA9, OPRK1, PCDHGC4, NT5DC4, C19orf73, ALMS1, NFAM1, HSPB9, PLA2G12B, ZAP70, MTMR14, KCNA1, IGFL2, SPAG6, GABRA6, CYP2A6, SCNN1G, EXT2, LRRC24, OR2A5, IL1B, PLIN4, TMEM207,
CCDC198, LBHD1, ZNF843, CPZ, PLCZ1, SYTL4, HES7, SPDYE9, ITGB2, UGT1A8, NLGN1, DBNDD2, MYL10, AMER3, SLC6A12, SCN10A, NOTCH2NLB, FAM135B, GMFG, SLC36A2, PPP1R1B, DZIP1, PPP1R14D, MRPL41, LRIT3,
KLF2, AP5B1, ZNF629, FLG2, DRC3, AIPL1, PERM1, PTK6, GFM2, SPACA5, RPA3, SIX1, SLC25A34, RUBCN, CKM, BTBD19, BEX1, CEACAM20, FUS, ANKRD34A, ANKRD31, TFAP2A, SIGLEC15, CEP170B, C10orf62,
TRIP6, XPNPEP2, STK26, IMPG2, ECM1, H2BK1, TMPRSS11F, WSB2, NMRK2, EXOSC9, LRRC20, EXOSC2, ARHGEF11, DQX1, ACAT2, FAM177B, CDKL3, FNDC11, SULT1A4, PPP1CA, GRAMD1C, RBBP8NL, ROBO4, POLE2, DHRS7C,
ACSS2, PRR35, UGT2B4, ARNT2, ADRA2A, TGM7

Silenced gene: CLPSL2
